Gene list: CPC009 A549 24H-vu0415108-1-10.0
Species: Homo sapiens
Database: Enrichr library LINCS L1000 Chem Pert
Set type: genes differentially expressed after treatment with a drug or compound
Resource: https://clue.io/

Up-regulated or higher (83):
- ABCA5 (ATP binding cassette subfamily A member 5)
- ABCA6 (ATP binding cassette subfamily A member 6)
- ABHD6 (abhydrolase domain containing 6, acylglycerol lipase)
- ADCY1 (adenylate cyclase 1)
- AGL (amylo-alpha-1,6-glucosidase and 4-alpha-glucanotransferase)
- ALMS1 (ALMS1 centrosome and basal body associated protein)
- APMAP (adipocyte plasma membrane associated protein)
- ARF6 (ARF GTPase 6)
- ARHGAP12 (Rho GTPase activating protein 12)
- ARHGEF16 (Rho guanine nucleotide exchange factor 16)
- ASAH1 (N-acylsphingosine amidohydrolase 1)
- ATP6V1D (ATPase H+ transporting V1 subunit D)
- BLNK (B cell linker)
- BLOC1S1 (biogenesis of lysosomal organelles complex 1 subunit 1)
- BMP8A (bone morphogenetic protein 8a)
- BNIP3 (BCL2 interacting protein 3)
- BRAP (BRCA1 associated protein)
- C6orf120 (chromosome 6 open reading frame 120)
- CADM4 (cell adhesion molecule 4)
- CBFA2T2 (CBFA2/RUNX1 partner transcriptional co-repressor 2)
- CCKAR (cholecystokinin A receptor)
- CDC14B (cell division cycle 14B)
- CEP68 (centrosomal protein 68)
- CETN3 (centrin 3)
- CLCNKB (chloride voltage-gated channel Kb)
- CLU (clusterin)
- COCH (cochlin)
- COIL (coilin)
- COX7B (cytochrome c oxidase subunit 7B)
- CR2 (complement C3d receptor 2)
- CTSE (cathepsin E)
- CTSL (cathepsin L)
- CTSS (cathepsin S)
- DBNDD1 (dysbindin domain containing 1)
- DUSP26 (dual specificity phosphatase 26)
- ECPAS (Ecm29 proteasome adaptor and scaffold)
- ENPP1 (ectonucleotide pyrophosphatase/phosphodiesterase 1)
- ENSA (endosulfine alpha)
- EPHA3 (EPH receptor A3)
- ESS2 (ess-2 spliceosome associated protein)
- FAM50A (family with sequence similarity 50 member A)
- FGA (fibrinogen alpha chain)
- HESX1 (HESX homeobox 1)
- HINT1 (histidine triad nucleotide binding protein 1)
- HIP1R (huntingtin interacting protein 1 related)
- HLA-DRA (major histocompatibility complex, class II, DR alpha)
- IGF2R (insulin like growth factor 2 receptor)
- IGFBP6 (insulin like growth factor binding protein 6)
- IL16 (interleukin 16)
- IMPG1 (interphotoreceptor matrix proteoglycan 1)
- ITGA4 (integrin subunit alpha 4)
- ITGA8 (integrin subunit alpha 8)
- ITGB2 (integrin subunit beta 2)
- KHK (ketohexokinase)
- KIAA0319L (KIAA0319 like)
- KIF17 (kinesin family member 17)
- LRP3 (LDL receptor related protein 3)
- MIA2 (MIA SH3 domain ER export factor 2)
- MROH9 (maestro heat like repeat family member 9)
- NCKAP1 (NCK associated protein 1)
- NFIB (nuclear factor I B)
- NPR1 (natriuretic peptide receptor 1)
- NPY4R (neuropeptide Y receptor Y4)
- NRXN2 (neurexin 2)
- PATJ (PATJ crumbs cell polarity complex component)
- PIGF (phosphatidylinositol glycan anchor biosynthesis class F)
- POU3F2 (POU class 3 homeobox 2)
- PPP6R1 (protein phosphatase 6 regulatory subunit 1)
- PRKG1 (protein kinase cGMP-dependent 1)
- PRR5 (proline rich 5)
- RASA1 (RAS p21 protein activator 1)
- TDRD3 (tudor domain containing 3)
- TJAP1 (tight junction associated protein 1)
- TMEM230 (transmembrane protein 230)
- ULK2 (unc-51 like autophagy activating kinase 2)
- VIPAS39 (VPS33B interacting protein, apical-basolateral polarity regulator, spe-39 homolog)
- ZSCAN18 (zinc finger and SCAN domain containing 18)
- ZSCAN2 (zinc finger and SCAN domain containing 2)
- ZSCAN5A (zinc finger and SCAN domain containing 5A)
- ZWILCH (zwilch kinetochore protein)
- ZWINT (ZW10 interacting kinetochore protein)
- ZXDB (zinc finger X-linked duplicated B)
- ZXDC (ZXD family zinc finger C)

Down-regulated or lower (135):
CPNE3, BTF3P11, LIN7A, CCND2, PSME2, INPP1, SATB1, ACAP1, ZNHIT1, CAPN10, PLA2G4A, ZPBP, IL6ST, GATA3, TMEM258, PLEKHJ1, ADSL, DEPDC5, FAT1, ACTB, ATP6V0E1, ELAVL1, ST3GAL6, BLCAP, APOE,
ZZEF1, EHD1, CASP3, CHRNG, HLF, REX1BD, FCAR, CCDC85B, ARFGEF1, NPRL2, CASKIN2, HCG4, ITGB3, MAPKBP1, PMP22, BCKDK, FAM215A, PTPRF, PMPCA, EXT2, EMC9, LAGE3, ACAT1, SKIC2, AKT2,
EGR4, BAHD1, ZP2, PGRMC1, RFC2, RAB3GAP1, FDFT1, DAAM2, DYNLL1, EPS8, CHD7, LSR, VPS28, CMPK1, AMIGO2, GYPA, BTK, ARL3, EPHB1, CD55, BCL10, TOP2A, MTCL1, VAT1, FKBP15,
CYP2R1, BHMT2, NR2F6, CXCR4, BEND5, ERLIN1, ZSCAN12, PUDP, TPD52L2, ZSCAN16, LAMA3, BABAM2, ACOX1, PRB1, IL1B, PIN1, ARRB2, RBM15B, ZYX, HLTF, RXYLT1, CASP1, COPS8, SLC22A1, NALF2,
CD47, ATXN2L, EPOR, GHRHR, TMEM109, BCAN, MINDY1, ATF7IP, CDHR1, ATXN10, C2, GFI1B, CAV1, CASP7, POLR1HASP, ADRB2, DMP1, ZNF839, E2F2, KXD1, ADGRB1, ABCG1, CCDC15, PLXNA1, DOCK6,
KIF20A, NPBWR2, ZRSR2, KHDC4, CYB561, ADAMTS9, ATP9B, SLC37A4, DIP2A, ATP6V1C1
